Set: CPC006 HEPG2 6H-as605240-10.0
Species: Homo sapiens
Database: Enrichr library LINCS L1000 Chem Pert
Set type: genes differentially expressed after treatment with a drug or compound
Resource: https://clue.io/

Up-regulated or higher (20):
- ADAMTS8 (ADAM metallopeptidase with thrombospondin type 1 motif 8)
- ANKRD2 (ankyrin repeat domain 2)
- CAMK2B (calcium/calmodulin dependent protein kinase II beta)
- CASKIN2 (CASK interacting protein 2)
- CASP1 (caspase 1)
- CCL22 (C-C motif chemokine ligand 22)
- CD164 (CD164 molecule)
- COPZ1 (coat protein complex I subunit zeta 1)
- CORO1A (coronin 1A)
- DCUN1D4 (defective in cullin neddylation 1 domain containing 4)
- DDB2 (damage specific DNA binding protein 2)
- DDX19A (DEAD-box helicase 19A)
- EEF1D (eukaryotic translation elongation factor 1 delta)
- EHD1 (EH domain containing 1)
- GINS3 (GINS complex subunit 3)
- HSPH1 (heat shock protein family H (Hsp110) member 1)
- NR0B1 (nuclear receptor subfamily 0 group B member 1)
- NR0B2 (nuclear receptor subfamily 0 group B member 2)
- PPP1R7 (protein phosphatase 1 regulatory subunit 7)
- ZNF512B (zinc finger protein 512B)

Down-regulated or lower (77):
FAM234B, CCL5, PRAF2, URI1, CDC40, ARHGAP25, COMT, COPZ2, FAM149B1, COL6A2, CLEC7A, EFCAB11, SMNDC1, ATP11A, SH3BP5, ANKRA2, SLC5A6, DHRS9, CEP85, BMP3, DDIT4, JPT2, DOCK5, CARMIL1, GAPDH,
CCL18, NRF1, ZWILCH, AQP1, TCERG1, HNRNPH2, AASS, TAF6, AKR1B1, EIF5A, CHD8, ARHGAP33, ACAA1, IFT122, SPAG7, SPEN, FAIM, AHCYL2, IL12A, EIF3M, CA4, NPAS2, EDEM3, AICDA, FKBP1A,
ACSBG1, NPRL3, MTNAP1, ALX3, HNRNPAB, TSPAN4, ALPG, HCN2, ARHGAP32, CCR9, LSM14A, FAM153A, PSMD10, REEP5, CAPN10, BRD3OS, DKK3, APEH, CYLD, DCAF8, CYP2A7, ABCB6, ASIC2, ZWINT, HBB,
HDAC6, KNG1
